Organism: Homo sapiens
Source: Enrichr library LINCS L1000 Chem Pert
Set type: genes differentially expressed after treatment with a drug or compound
Resource: https://clue.io/

Up-regulated or higher (56):
- AAK1 (AP2 associated kinase 1)
- ABI2 (abl interactor 2)
- AKAP13 (A-kinase anchoring protein 13)
- AKR1C2 (aldo-keto reductase family 1 member C2)
- ANGPT2 (angiopoietin 2)
- ATN1 (atrophin 1)
- ATP2B3 (ATPase plasma membrane Ca2+ transporting 3)
- ATP2C1 (ATPase secretory pathway Ca2+ transporting 1)
- BAIAP2 (BAR/IMD domain containing adaptor protein 2)
- BHLHE40 (basic helix-loop-helix family member e40)
- BTN3A2 (butyrophilin subfamily 3 member A2)
- BTN3A3 (butyrophilin subfamily 3 member A3)
- CBLL1 (Cbl proto-oncogene like 1)
- CHRDL1 (chordin like 1)
- COL1A1 (collagen type I alpha 1 chain)
- CRISP1 (cysteine rich secretory protein 1)
- DDIT4 (DNA damage inducible transcript 4)
- DDX4 (DEAD-box helicase 4)
- DSG2 (desmoglein 2)
- EIF3A (eukaryotic translation initiation factor 3 subunit A)
- EPS8L1 (EPS8 signaling adaptor L1)
- FASTKD2 (FASTK mitochondrial RNA regulator 2)
- FFAR2 (free fatty acid receptor 2)
- FOXI1 (forkhead box I1)
- FRS2 (fibroblast growth factor receptor substrate 2)
- GCLC (glutamate-cysteine ligase catalytic subunit)
- GLO1 (glyoxalase I)
- GNB5 (G protein subunit beta 5)
- H2BC8 (H2B clustered histone 8)
- HNF4G (hepatocyte nuclear factor 4 gamma)
- ID2 (inhibitor of DNA binding 2)
- IRS4 (insulin receptor substrate 4)
- ITGB2 (integrin subunit beta 2)
- JPT2 (Jupiter microtubule associated homolog 2)
- LMO4 (LIM domain only 4)
- MAP4K5 (mitogen-activated protein kinase kinase kinase kinase 5)
- MAT2A (methionine adenosyltransferase 2A)
- MELK (maternal embryonic leucine zipper kinase)
- MPC2 (mitochondrial pyruvate carrier 2)
- NIPSNAP1 (nipsnap homolog 1)
- NOTCH1 (notch receptor 1)
- NOX4 (NADPH oxidase 4)
- NR0B1 (nuclear receptor subfamily 0 group B member 1)
- NR0B2 (nuclear receptor subfamily 0 group B member 2)
- PLSCR2 (phospholipid scramblase 2)
- PNOC (prepronociceptin)
- PPFIBP1 (PPFIB scaffold protein 1)
- PPIA (peptidylprolyl isomerase A)
- PPP1R9A (protein phosphatase 1 regulatory subunit 9A)
- STK10 (serine/threonine kinase 10)
- TRIM13 (tripartite motif containing 13)
- VIPAS39 (VPS33B interacting protein, apical-basolateral polarity regulator, spe-39 homolog)
- ZWILCH (zwilch kinetochore protein)
- ZWINT (ZW10 interacting kinetochore protein)
- ZXDB (zinc finger X-linked duplicated B)
- ZXDC (ZXD family zinc finger C)

Down-regulated or lower (94):
- B3GAT3 (beta-1,3-glucuronyltransferase 3)
- RAB27A (RAB27A, member RAS oncogene family)
- ACTB (actin beta)
- OXCT1 (3-oxoacid CoA-transferase 1)
- SMC4 (structural maintenance of chromosomes 4)
- CD86 (CD86 molecule)
- GUK1 (guanylate kinase 1)
- CAPNS1 (calpain small subunit 1)
- ASTN1 (astrotactin 1)
- FIRRM (FIGNL1 interacting regulator of recombination and mitosis)
- ATP5MJ (ATP synthase membrane subunit j)
- IPO9 (importin 9)
- GPX7 (glutathione peroxidase 7)
- PNLIPRP2 (pancreatic lipase related protein 2 (gene/pseudogene))
- ANXA2 (annexin A2)
- ANKHD1 (ankyrin repeat and KH domain containing 1)
- CFLAR (CASP8 and FADD like apoptosis regulator)
- CD7 (CD7 molecule)
- LAGE3 (L antigen family member 3)
- SACK1E (scaffolding CK1 anchoring protein E)
- GRID2 (glutamate ionotropic receptor delta type subunit 2)
- GNPDA1 (glucosamine-6-phosphate deaminase 1)
- TGFBR2 (transforming growth factor beta receptor 2)
- BID (BH3 interacting domain death agonist)
- AP3S2 (adaptor related protein complex 3 subunit sigma 2)
- ANKLE2 (ankyrin repeat and LEM domain containing 2)
- ALAD (aminolevulinate dehydratase)
- GBE1 (1,4-alpha-glucan branching enzyme 1)
- DCAKD (dephospho-CoA kinase domain containing)
- EVA1B (eva-1 homolog B)
- PAFAH1B3 (platelet activating factor acetylhydrolase 1b catalytic subunit 3)
- GNB3 (G protein subunit beta 3)
- GFI1B (growth factor independent 1B transcriptional repressor)
- LBR (lamin B receptor)
- STAT5B (signal transducer and activator of transcription 5B)
- ARL1 (ARF like GTPase 1)
- ADAMTS7 (ADAM metallopeptidase with thrombospondin type 1 motif 7)
- E2F4 (E2F transcription factor 4)
- TOR1A (torsin family 1 member A)
- C2CD2 (C2 calcium dependent domain containing 2)
- PSME2 (proteasome activator subunit 2)
- DLX4 (distal-less homeobox 4)
- GMIP (GEM interacting protein)
- CYP2A6 (cytochrome P450 family 2 subfamily A member 6)
- GATA3 (GATA binding protein 3)
- ADCK2 (aarF domain containing kinase 2)
- CAPRIN1 (cell cycle associated protein 1)
- AMH (anti-Mullerian hormone)
- CHD7 (chromodomain helicase DNA binding protein 7)
- CPNE6 (copine 6)
- LAMA3 (laminin subunit alpha 3)
- CDKL5 (cyclin dependent kinase like 5)
- NR2F6 (nuclear receptor subfamily 2 group F member 6)
- DAXX (death domain associated protein)
- BAD (BCL2 associated agonist of cell death)
- GUCY1A2 (guanylate cyclase 1 soluble subunit alpha 2)
- PIN1 (peptidylprolyl cis/trans isomerase, NIMA-interacting 1)
- FXYD3 (FXYD domain containing ion transport regulator 3)
- CENPA (centromere protein A)
- ADSS2 (adenylosuccinate synthase 2)
- NGRN (neugrin, neurite outgrowth associated)
- EPB41L1 (erythrocyte membrane protein band 4.1 like 1)
- ZNF821 (zinc finger protein 821)
- DIO2 (iodothyronine deiodinase 2)
- TIMELESS (timeless circadian regulator)
- ADAM3A (ADAM metallopeptidase domain 3A (pseudogene))
- FOLH1 (folate hydrolase 1)
- ASB8 (ankyrin repeat and SOCS box containing 8)
- KAT7 (lysine acetyltransferase 7)
- KIFBP (kinesin family binding protein)
- ADGRE3 (adhesion G protein-coupled receptor E3)
- ADAM8 (ADAM metallopeptidase domain 8)
- SNCA (synuclein alpha)
- ASS1 (argininosuccinate synthase 1)
- CES3 (carboxylesterase 3)
- ADCY1 (adenylate cyclase 1)
- GALE (UDP-galactose-4-epimerase)
- ALOX12B (arachidonate 12-lipoxygenase, 12R type)
- BCL6 (BCL6 transcription repressor)
- ADAM5 (ADAM metallopeptidase domain 5 (pseudogene))
- SLC35F2 (solute carrier family 35 member F2)
- LHCGR (luteinizing hormone/choriogonadotropin receptor)
- ABHD2 (abhydrolase domain containing 2, acylglycerol lipase)
- TFDP1 (transcription factor Dp-1)
- ATP6V1D (ATPase H+ transporting V1 subunit D)
- MAPKAPK5 (MAPK activated protein kinase 5)
- DEGS1 (delta 4-desaturase, sphingolipid 1)
- DFFB (DNA fragmentation factor subunit beta)
- RRP8 (ribosomal RNA processing 8)
- ST3GAL6 (ST3 beta-galactoside alpha-2,3-sialyltransferase 6)
- CACNA1I (calcium voltage-gated channel subunit alpha1 I)
- BCAT1 (branched chain amino acid transaminase 1)
- GNAS (GNAS complex locus)
- AURKA (aurora kinase A)

Set: CPC013 A549 24H-BRD-U68942961-10.0
